fasudil
Homo sapiens, DSigDB

Evidence: expression signature from Connectivity Map microarrays

Up in MCF7 cells (2):
SON RHOBTB3

Up in PC3 cells (1):
- HNRNPD (heterogeneous nuclear ribonucleoprotein D)
